Organism: Homo sapiens
Source: Harmonizome dataset GEO Signatures of Differentially Expressed Genes for Gene Perturbations
Set type: gene perturbation
Association: gene-gene associations by differential expression of gene A following perturbation of gene B
Measurement: gene expression by microarray

Increased expression (252):
ACSL5 COX7B2 TMEM45A TMEM151B CAVIN1 BANF1 LOC100130938 LIX1L SERPINB2 GNG11 CCN2 ADAMTS6 CNN3 ADRB2 UCP3 TCEAL9 GSTP1 TGFBR2 PDE8B TIFAB MMP13 SOX9 LOC101927314 TAS2R16 GFPT2
LOC100506557 PRTFDC1 CXCL1 TFPI EPHA5 KRT25 TMEM71 FHOD3 KRTAP2-3 CYBRD1 COL4A2 MT1E HSD17B11 RBX1 GLG1 CLEC2B SLC43A3 SELP PNMA8A REG4 PTX3 HECW1 TNN GNE SUSD5
GNA15 IFNE LCE1B ZNF655 TMEM158 PHACTR3 ULBP1 LINC01255 IL13RA2 SERPINE1 MCTP1 ATP10D POPDC3 FGF13 PMCHL1 LOC101928597 NT5E LOC100506446 DYDC1 SPARC PLN GPAT2 ERMN PURG CTSC
CD6 SH2B3 CTH CLIP4 PRAM1 ANKRD40CL SHE NPTX2 WLS PLAU IFNA2 MYH2 SOX7 SMYD1 WFDC12 CCDC9B DCAF6 LOC100288490 GRIN1 KRTAP9-4 AAGAB PLAC8 PITPNA FAM170B-AS1 NAP1L5
KIF12 PLAAT1 LOC101929384 MYL9 STEAP1 LOC286068 OR5J2 OR2H1 LOC101927365 ARHGDIB UBE2D3 SNAI2 F3 LOC101928710 CAV1 PHLDA1 PALB2 SELENOM GPX1 CAPG ANP32A MARCHF4 FABP4 TTLL3 EVI2A
SYT13 CCR6 BCAT1 GSDME GJA1 LRRC52 SCT KISS1 OR7E104P GPR45 VHRT LOC100505474 SP4 NDUFAF5 RAC2 SOD2 ADGRE5 ADAMTS17 VIM LDHB KCNA10 ANXA1 LOC101929239 LAPTM5 LOC554174
AGPS ZNF468 RAB34 CYP11B1 LOC729307 EMP3 DUSP6 ZEB1 SRPX EMP1 EPHX4 C5orf58 LOC283665 LGI2 LAMB3 SLC27A5 ARMCX1 CHRNB1 LOC102546299 MYCNUT DPYD TNFRSF19 CT83 ECT2 CEACAM19
BCHE BRPF1 LY96 DUSP5 OSBPL3 KRT84 FRY-AS1 IGFBP7 RNF38 DOK6 TGFB1I1 CD163L1 NNMT ERICH6 AXL CDC42EP3 H1-10 LINC01103 CACNA2D4 KLHL10 AMER2 DDI1 LOC101928052 RLN3 GEM
LTK CORIN TM4SF1 FAM171A1 PDGFC MSN PLAT RAC3 UGT8 EVA1A DDX60 SPATA42 DNTT KCTD14 BBS1 LOC648691 CAMKK2 SLFN12 CAVIN3 S100A2 KCNH5 COL1A1 MIR100HG PLS3 LINC00308
LINC00973 SDHAF3 LOC401220 TXK AKR1B1 TGFBI LOC401098 PSMB8 LOC101927406 DCAF12 NIBAN1 CCN1 LOC100507494 FAM170A CD1C LOC642426 LRRC34 SRGN IFI16 TAC4 LENEP SPATA31F1 SAT2 IHO1 NOG
ITGAE SLCO1B3

Decreased expression (231):
AA06 ABAT ABCA12 ABI2 ACOT4 ACSM5 ACTB ADAM3A ADAMTS16-DT ADAMTS19 AGR2 ALDH3B2 ALDH8A1 ANKMY1 ANXA9 APCS APOD ASS1 AVPR1A B3GNT1 BAMBI BOLA1 BRD1 BSPRY C22orf42
C2CD4C CASC6 CBFA2T3 CCDC25 CD177 CD24 CDH1 CDH3 CEACAM6 CHRDL2 CHRNB2 CLDN19 CLDN3 CLEC14A CLIC3 CLPB COBL COL11A2 COX4I1 CR1L CRABP2 CRIP2 CRISP2 CST2 CSTA
CXCL14 CXCL16 DEGS2 DENND2D DISC1 DNM3 DOK7 DPYSL3 EGR3 EIF2S3 EMB ENY2 EPCAM EPN3 ESRP1 FAM110C FAM124A FAM181A FAM184B FBP1 FCRL3 FLJ37035 FLRT3 FOLH1 FOXA1
FXYD3 GALNT12 GFRA1 GHR GJD2 GPR137B GPRC5A GRB14 GRHL2 GRP H19 H2BC8 HDAC3 HENMT1 HHIP HLA-F-AS1 HNRNPA3 HOXA5 HOXD13 HS6ST2 HSD17B8 HSPA1A ID2 IFT57 IGFBP2
IGLV4-60 IL26 INHBB ITGA11 ITIH1 IZUMO2 KCNK2 KCNN1 KIT KLHL13 LHX8 LIM2 LINC00052 LINC00276 LINC00470 LINC00934 LINC00992 LINC01114 LINC01133 LINC01210 LINC01477 LLGL2 LOC100128239 LOC100128653 LOC100505918
LOC101927865 LOC101928306 LOC101928519 LOC101929210 LOC101929529 LOC339352 LOC727944 LONRF2 LURAP1L LYPD3 LZTS1-AS1 MAL2 MAP7 MARVELD2 MEG8 MGMT MIA2 MITF MSMB MTUS2 NBAS NETO2 NUDT10 NUP210L NUP62CL
OPRD1 OR6B1 OR9A1P PBX1 PCDH10 PCDH8 PCGF1 PCP4 PIAS1 PIR PKIB POU5F1P4 PPL PPP1R16B PPP1R3A PREX1 PRR15L PRSS8 PTH2R PWP2 PYCARD QPRT RAB15 RAB17 RAB25
RAG2 RERG RET S100A14 SERPINA4 SFTPB SGCG SIDT1 SLC27A2 SLC2A10 SLC30A2 SLC44A4 SLC49A3 SLITRK6 SNORD114-3 SNX6 SOX5P1 SPESP1 SPTSSB SUCNR1 SULF2 SULT2B1 SYNE4 SYT1 SYTL2
TBC1D28 TBX5-AS1 TCP11L2 TENM3 TFF1 TFF3 TGM3 TJP3 TMC4 TMEM132D TMEM150C TOM1 TPD52L1 TRARG1 TRIM59 TRPC5 TRPV6 TSPAN13 TSPYL5 TSTD1 TUBD1 TYRP1 UPK3B VILL ZBTB42
ZG16B ZNF124 ZNF787 ZNF814 ZNF843 ZPR1P1

Gene list: ESR1_KD_GDS4061_453_human_MCF7 breast cancer cells
Study: GDS4061
Link: http://www.ncbi.nlm.nih.gov/geo/query/acc.cgi?acc=GDS4061
